Organism: Homo sapiens
Source: Enrichr library LINCS L1000 Chem Pert
Set type: genes differentially expressed after treatment with a drug or compound
Resource: https://clue.io/

Up-regulated or higher (62):
HYAL4, CA4, BRD3OS, HDAC6, HLF, UBQLN2, RGS10, HAVCR1, HOMER2, C11orf71, DKK3, LSM14A, DICER1, HEMK1, CACNG4, NABP1, FAIM, PTPRK, HLTF, LMX1B, ZRSR2, DTL, CACNA1I, UTP14A, CCDC59,
ZNF79, ARL6IP1, HTR3A, ZNHIT2, BATF, MYOZ2, FZD1, ZNF783, JPT2, ZNHIT6, ZNHIT1, CDC40, BAG3, ALOX5AP, APOE, CARMIL1, IGF2BP2, FOXC2, NEU2, SH3BP5, ZNHIT3, ATP2A3, ATP2B3, MAB21L1, ZNF93,
ILF2, CACNG5, PRCP, NNT, AMDHD2, BCLAF1, HNF4G, ARID5B, DTNA, GPR107, ADH5, NOX4

Down-regulated or lower (30):
ACSBG1, ADM, AFM, APEH, APOC1, APOD, ASCC3, ASIC2, ATXN7L1, CCL18, CCNC, CD320, CENPM, CHML, CPSF7, DNAJB1, DPM3, DRAP1, DYNLL1, EPB41L1, FEZ2, GAR1, GUSB, GUSBP11, IGFBP2,
INF2, OXCT1, PRKACA, RAB27A, STAT5B

Set: CPC004 HEPG2 6H-nsc 663284-10.0
